BRD-K79678951
Homo sapiens, Harmonizome dataset LINCS L1000 CMAP Chemical Perturbation Consensus Signatures

Set type: small molecule perturbation
Association: gene-small molecule associations by differential expression of gene following small molecule perturbation
Measurement: gene expression by L1000 assay

Increased expression (238):
MED1, GSTZ1, PRMT2, ANGPTL4, TMEM255A, METTL17, ADGRL3, CCDC71, PSMD3, SDHA, STARD3, TOP2A, BBS4, NAE1, SLC35A1, LGALS9, MAGED2, RPA2, DRC4, MICALL2, ZNF671, CERS4, VSTM4, ALDH9A1, EIF2B5,
CLSTN3, CLCA1, ZNF76, EPHB4, SH3BGRL, DNMT1, GSDMB, NOX1, RTEL1, MBTPS2, PCDHGB6, APOE, NUP107, ZNF146, MLYCD, PIGB, NIPSNAP2, RNASEL, RNF186, SIGLEC1, PSMB8, PARL, CSF1R, SYNRG, SDHAP1,
SUOX, SNX13, M6PR, CATSPERB, ZFP30, TASOR, NOD1, NSUN5P1, ACAD10, KIR3DL1, ARMC7, GSPT2, MMP14, DLST, SFI1, KLHL22, PLAG1, CHD8, PGRMC1, EPHB3, CNTRL, ZNF180, SPG7, SNTB2, CCL24,
RRM1, NETO2, MC2R, TTLL3, ZNF451, TIA1, CWC25, CABIN1, ZNF432, ANKRD6, PLAAT4, CDC23, FLRT1, ZNF107, PNMA8A, SNX10, DSCR4, SPP1, ABCD4, PRUNE2, UBE2L3, GSE1, ZNF23, ARHGAP44, VPS9D1,
ZBTB14, BMX, NF1, MCCC1, TEX15, SUPT16H, ACKR4, CDKN2C, TMEM120B, XPO1, USP29, C2CD5, CPEB1, TRMU, UTP18, CPNE3, ZNF248, TARP, BUB1, SFRP5, FLOT2, TRPC4AP, KIF15, SYNJ2BP, DIXDC1,
MATK, CDKN1B, GINS3, UFC1, SALL2, ZNF227, TDP1, TSHB, HNRNPA1, COL1A2, TAF7, SP140L, CRHR1, POM121L2, PCNX4, MC1R, IGFBP5, HNRNPF, LMNB1, CCHCR1, KLHL3, E2F4, BZW1, TRPM8, SLC22A5,
PGAP1, SYPL1, L3MBTL1, NPEPPS, TRMT13, TYROBP, GBP2, ZNF528, TBCB, MC5R, ST3GAL4, AP5M1, CCL2, SDK2, MTMR11, ASTN2, NAIP, ITIH5, ZNF573, CAND2, RPRM, HFE, MAPK10, MFN1, NSF,
B3GALT5, PLD1, ACSF2, LINC00623, TFCP2, SFRP1, CAND1, OR2B6, ADTRP, DDX23, DNALI1, HDAC1, SLC16A10, POLG, MGAT4A, ZNF205, NAGLU, TRIM45, C1QB, TRIP11, PLP2, SPAG5, DHX58, MED15, GGA3,
LYST, ABCB7, BCO1, RHOT1, PCGF2, DYNC1LI2, KIF24, TRIM38, PARP4, RBBP7, MINDY1, FASTK, OR3A3, TRAPPC13, ARL6IP5, ZSCAN31, TERF1, FAT1, PAXBP1, B4GAT1, LHFPL2, NLGN1, LINC01587, PCDHA10, TRIM9,
PPFIBP2, YEATS2, GPRASP1, RHOT2, WHRN, SLF2, CTSC, GPHN, TLR3, C5orf15, NUP43, NUP205, C11orf21

Decreased expression (234):
IL5RA, DKK1, PROC, SOCS2, PYGM, AHSG, SLC66A2, FGL1, SPCS3, GLRX2, MYOZ1, DHPS, KCMF1, DDN, APOH, AIMP2, PDXK, SPANXD, CHST15, MYF6, CYB5R1, FGF21, RPL3L, P4HA2, APOA2,
FUT1, SLC43A3, GADD45A, APOC3, MANF, DOCK5, IL4, MICAL2, FGA, ENO3, EIF4EBP1, EGR1, PCK2, SOCS7, ASGR1, THSD4, HOXC13, PKP1, SERPINC1, HK1, PPID, PRELID3A, LMCD1, SMYD2, TGM3,
PACC1, APOB, XBP1, ASGR2, GFI1B, SLC6A9, AKR1C2, CR1, SLC12A6, GFPT1, HOXA1, WDR1, SLC9D1, CES1, ANKRD40, KCNA5, CDC42EP2, ACTN3, APOBEC2, ELL, FGG, CHKA, IL1B, USP32, SSX3,
B4GALT1, CYP2C9, SLC43A1, CDKL2, CSF2, STC2, VTN, TNNT3, UFM1, GABRA3, MIR600HG, C11orf24, F2, PARD6B, CTNNA3, TFG, LRRC15, EPCAM, AREG, ZNRD2, KIF26B, PACS1, SLC39A4, CPB2, MYH2,
DYNLL1, FKBP11, CRELD2, DOK4, AMPD1, PPM1B, PDGFA, PAWR, G0S2, RNF141, ACTL7B, GID4, PPP3R1, PRKAA1, DNAJC3, AMBP, NOP14, MGMT, TNNC2, KNG1, GUCY1A1, HTR7, TAL1, KLF1, SERPINA4,
AVEN, MZB1, PSAT1, MED13L, PPP1R15A, AREL1, TRDN, UBB, NOP10, FGB, BRSK2, DUSP7, TCL1A, ATP2A1, SMPX, CHPF, MXD1, CHD1, IDS, TGFB1I1, TTR, FBXO7, S100P, TCP11L1, MYL11,
DNASE1L1, DVL1, TFR2, F2RL1, CELP, C9orf78, NAA16, DSCAM, F9, NGRN, GAMT, STK24, MYH6, GRK6, YARS1, PRKAB2, APOBEC3A, PIAS2, GTPBP4, XRCC4, FOLR1, VGLL3, CRISPLD2, RIOX2, EPHA7,
CKM, KHDRBS2, LAPTM4B, ZNF710, FHL3, CSRP3, SRPRA, GSK3B, CDKN2B, PRELP, FKBP1B, AGXT, MYH1, KLF3, TNNC1, PNPO, SNCA, STK17B, GRK5, CDA, AKR1C1, ZNF154, KLC2, SYNPO2L, ADGRE2,
ERVMER34-1, TMEM209, CSF3, CFHR4, PRSS1, PKP4, PNO1, MAL, ARF4, ANXA3, NHP2, ZNF79, NR0B2, TPD52L2, SSR3, TCEAL4, KDELR2, DDA1, C4BPA, ENDOG, CPN2, KCNMB3, PACS2, ENTPD3, PORCN,
ZPR1, FCN1, TXNDC15, IER5, KHNYN, CBX2, SERTAD3, SERPINA10, C4BPB
